EHF OE A549 HUMAN GSE63397 RNASEQ DOWN
Homo sapiens, ChEA3 benchmark signatures

Content: genes that go down after a single transcription factor is knocked out, knocked down or overexpressed (GEO study)

Genes (293):
CAPZA2 RPL8 UBASH3B SKIC3 RPL31 STOM PREPL UBC RGPD5 HTATIP2 ITGB1 AZIN1 RPS29 RPS17 RPS15A CEACAM6 HNRNPA1 MT-ATP6 TSKU NOP53 BICC1 CRIM1 TCEAL4 DNAJC10 MFF
NME2 MT-ND5 PALLD CCPG1 SLC7A11 TRAM1 ZFAND5 CD151 AGRN IBTK OSGIN2 BTN3A3 RPS15 RPL3 SMOC1 SRP9 BCLAF1 CA12 RPL14 RANBP2 RPL28 RAP1GAP NRCAM PCBP1 GCC2
PLIN2 PGRMC2 MATR3 LRRC75A FGFR4 LIMS1 RPL5 RSPO3 RPS2 TAGLN2 TLN1 CALR RAD50 LAMA5 EPHX1 DDRGK1 RPL23AP42 ANAPC16 RPS20 SET NQO1 RPL15 HNRNPA3 RPS10 RPL29
RACK1 MT-CO2 HSPA9 MT-ATP8 ALDH1A1 GPCPD1 CAV2 RPL38 CSF1 SMN1 RPS27L RPL7 ALDH3A2 S100P RBM3 RPL18 NUCLEOLIN PPP4R3B RPL36AL RPL30 OSBPL9 PAPOLA HINT1 AHNAK NARS1
LMAN2 IARS1 RPL39 NRSN1 GLRX ADGRG1 NBR1 MID1 SPCS3 YWHAQ IL6ST H3-3A IQGAP1 EZR CD44 PPP1CB LRPPRC TMSB10 ECH1 PJA2 STAT1 EIF5 CEBPB GRN EIF3H
LARP1 RPL35A CLU RPL37A USO1 RPS25 PGD GREM1 ANXA5 RPS23 HIF1A GDI2 COL7A1 HDLBP LAMB1 KRT5 PSMC4 EIF1 FBL EPAS1 RHOBTB3 GALNT10 GPC1 G6PD S100A6
FTH1 IGFBP4 STT3B FAF2 ATP5F1E CD99L2 DST BLVRB MAP7 CREG1 KIF5B HMGB3 TMEM167A ALCAM NOMO2 RPL27 TTC17 SNRNP200 MTUS1 NACA EIF4B EEF1B2 RPL7A RPL37 NPM1
CTSB LITAF PTGR1 MAP1B RPLP1 AKAP12 LIMCH1 TNPO1 H1-0 ANXA1 HSD17B4 FCGBP RPL21 YWHAZ ACSL3 RPL9P8 RPS27 RPL27A RPS3A TPT1 EIF4A2 DDX3X SLC25A5 RPL22 RAB6A
MT-ND6 GOLGA4 EEF2 PTP4A1 CUX1 DUSP12 AKR1C2 USP9X RPS13 CALD1 NTS PPEF2 SEC62 DGKD TFPI TGFBI PERP CNIH1 AKR1C1 HADHA MYO10 FAU VIM RPS6 SLC35F6
EEF1A2 PRDX5 RHOQ RPS18 PCNP GOLGB1 RPL36 CPLX2 S100A4 CANX STC2 RPL12 MGAT4B SLC3A2 RPLP2 FMNL2 TMEM230 MT-ND3 HNRNPH1 TDP2 MLXIP UQCRH TM4SF1 JADE1 ABLIM1
MT-ND2 CD164 RPS19 GFPT1 TMED9 ENAH CTSL KRT81 PON2 POLD4 RPS16 RPS14 SLC45A4 COL18A1 MYRF BTG1 ACTB RPS27A EDF1 RBCK1 PLS3 EEF1A1 KTN1 RPS7 AMIGO2
NAMPT RPL17 RPL32 PRKDC DSTN CD24 GAA CLGN BAAT CYP21A2 ERBIN NUCB1 ACTG1 EIF3C ATP2A2 RPS28 CCNG1 DNAJB9
